# MGS734 Murine age11wk myocardium aortic banding v sham GSE36074

Organism: Mus musculus
Source: Enrichr library SysMyo Muscle Gene Sets
Set type: genes differentially expressed in disease samples or models against controls
Resource: http://sys-myo.rhcloud.com/

Down-regulated or lower (102):
- Dglucy (D-glutamate cyclase)
- Eci2 (enoyl-Coenzyme A delta isomerase 2)
- Thrsp (thyroid hormone responsive)
- Angpt1 (angiopoietin 1)
- Sorcs2 (sortilin-related VPS10 domain containing receptor 2)
- Adig (adipogenin)
- Tnni3k (TNNI3 interacting kinase)
- Mgst1 (microsomal glutathione S-transferase 1)
- Rdm1 (RAD52 motif 1)
- Fitm1 (fat storage-inducing transmembrane protein 1)
- Mlf1 (myeloid leukemia factor 1)
- Ift81 (intraflagellar transport 81)
- Sned1 (sushi, nidogen and EGF-like domains 1)
- Acaa2 (acetyl-CoA acyltransferase 2)
- Tbc1d10c (TBC1 domain family, member 10c)
- Meis2 (Meis homeobox 2)
- Clcn3 (chloride channel, voltage-sensitive 3)
- Nadk2 (NAD kinase 2, mitochondrial)
- Igkv4-57 (immunoglobulin kappa variable 4-57)
- Fgf1 (fibroblast growth factor 1)
- Cmtm8 (CKLF-like MARVEL transmembrane domain containing 8)
- Hfe (homeostatic iron regulator)
- Oard1 (O-acyl-ADP-ribose deacylase 1)
- Plin5 (perilipin 5)
- As3mt (arsenite methyltransferase)
- Spata6l (spermatogenesis associated 6 like)
- Acot1 (acyl-CoA thioesterase 1)
- Hsdl2 (hydroxysteroid dehydrogenase like 2)
- Acadvl (acyl-Coenzyme A dehydrogenase, very long chain)
- Pm20d1 (peptidase M20 domain containing 1)
- Dcaf4 (DDB1 and CUL4 associated factor 4)
- Abhd18 (abhydrolase domain containing 18)
- Fbp2 (fructose bisphosphatase 2)
- Tnni2 (troponin I, skeletal, fast 2)
- Cmbl (carboxymethylenebutenolidase homolog)
- Vwa8 (von Willebrand factor A domain containing 8)
- Smco1 (single-pass membrane protein with coiled-coil domains 1)
- Gm11716 (predicted gene 11716)
- Lifr (LIF receptor alpha)
- Slc16a7 (solute carrier family 16 (monocarboxylic acid transporters), member 7)
- Tnfaip8 (tumor necrosis factor, alpha-induced protein 8)
- Cenpf (centromere protein F)
- Pla2g5 (phospholipase A2, group V)
- Decr1 (2,4-dienoyl CoA reductase 1, mitochondrial)
- Chd6 (chromodomain helicase DNA binding protein 6)
- Ghr (growth hormone receptor)
- Mrpl14 (mitochondrial ribosomal protein L14)
- Dbi (diazepam binding inhibitor)
- Pfkfb1 (6-phosphofructo-2-kinase/fructose-2,6-biphosphatase 1)
- Gpt2 (glutamic pyruvate transaminase (alanine aminotransferase) 2)
- Mccc1 (methylcrotonoyl-Coenzyme A carboxylase 1 (alpha))
- Mccc2 (methylcrotonoyl-Coenzyme A carboxylase 2 (beta))
- Slc36a2 (solute carrier family 36 (proton/amino acid symporter), member 2)
- Klhdc1 (kelch domain containing 1)
- Mrpl55 (mitochondrial ribosomal protein L55)
- Ppil1 (peptidylprolyl isomerase (cyclophilin)-like 1)
- Ca14 (carbonic anhydrase 14)
- Epb41l3 (erythrocyte membrane protein band 4.1 like 3)
- Lypd2 (Ly6/Plaur domain containing 2)
- Gm43672
- Hnmt (histamine N-methyltransferase)
- Hint3 (histidine triad nucleotide binding protein 3)
- Impa2 (inositol monophosphatase 2)
- Gstm7 (glutathione S-transferase, mu 7)
- Ech1 (enoyl coenzyme A hydratase 1, peroxisomal)
- Ephx2 (epoxide hydrolase 2, cytoplasmic)
- Gpr22 (G protein-coupled receptor 22)
- Pttg1 (pituitary tumor-transforming gene 1)
- Mtm1 (X-linked myotubular myopathy gene 1)
- Tmtc4 (transmembrane and tetratricopeptide repeat containing 4)
- Il15 (interleukin 15)
- Gm17546 (predicted gene, 17546)
- Cd28 (CD28 antigen)
- Aldob (aldolase B, fructose-bisphosphate)
- Zfp943 (zinc finger prtoein 943)
- Aqp4 (aquaporin 4)
- Eci1 (enoyl-Coenzyme A delta isomerase 1)
- Slc25a20 (solute carrier family 25 (mitochondrial carnitine/acylcarnitine translocase), member 20)
- Ano10 (anoctamin 10)
- Htra1 (HtrA serine peptidase 1)
- Mpped2 (metallophosphoesterase domain containing 2)
- Ccl11 (C-C motif chemokine ligand 11)
- Cdo1 (cysteine dioxygenase 1, cytosolic)
- Tmx1 (thioredoxin-related transmembrane protein 1)
- Pcdh7 (protocadherin 7)
- Urod (uroporphyrinogen decarboxylase)
- Egflam (EGF-like, fibronectin type III and laminin G domains)
- Etfbkmt (electron transfer flavoprotein beta subunit lysine methyltransferase)
- Cpt2 (carnitine palmitoyltransferase 2)
- Alox5 (arachidonate 5-lipoxygenase)
- Spta1 (spectrin alpha, erythrocytic 1)
- Fah (fumarylacetoacetate hydrolase)
- Efemp1 (epidermal growth factor-containing fibulin-like extracellular matrix protein 1)
- Zfp654 (zinc finger protein 654)
- Fgf16 (fibroblast growth factor 16)
- Dusp18 (dual specificity phosphatase 18)
- Lgals4 (lectin, galactose binding, soluble 4)
- Itgb1bp2 (integrin beta 1 binding protein 2)
- 2310016G11Rik (RIKEN cDNA 2310016G11 gene)
- Asb14 (ankyrin repeat and SOCS box-containing 14)
- Abca4 (ATP-binding cassette, sub-family A member 4)
- Mrgprh (MAS-related GPR, member H)

Study: GSE36074
